Gene list: LJP009 MCF7 24H-GSK-1059615-3.33
Species: Homo sapiens
Database: Enrichr library LINCS L1000 Chem Pert
Set type: genes differentially expressed after treatment with a drug or compound
Resource: https://clue.io/

Up-regulated or higher (126):
IFITM1 PLSCR3 CCN2 RHOQ FBLN1 SCGB2A2 CCNG2 WIPI1 ZNF331 SYCP2 APPBP2 NOP53 DEPTOR STON1 TBC1D9 SCUBE2 MNT NBR1 GOLGA8A KLF11 EPB41L3 FZD7 CD55 TPD52 CFTR
ZFP36L2 BEX3 ERBB3 NAP1L1 HSPA2 SIK1 DOCK9 ITGB5 MME PDK4 PKP4 CDKN1C CDO1 SLC39A6 PLAAT3 NELL2 PYCARD QPCT PDCD4 SRPX CAMK2N1 BCAS1 BNIP3L AMOTL2 MX2
GATA3 MPDZ GUSBP11 TTC3 MXI1 VNN1 TXNIP JAM3 MT2A WSB1 NFKBIA RAI2 PLCB4 OSR2 CTSK N4BP2L2 NR4A2 NAV2 CTBP2 IMPDH2 PLXNC1 SLC7A1 SRRM2 SELENOP RNMT
TBX3 NRIP1 STC2 FOXO1 APOD GSN SMARCC1 TFAP2A OLFM4 PBX1 SLC16A6 MAFF ATP9A SH3YL1 H2AC6 STOM ST6GALNAC2 CDK5RAP3 HMOX1 IFI6 EGFR MARCHF8 IGBP1 DCLK1 PAPSS1
ABCC3 TRIM8 MYC FOXO4 LOC100170939 CYP1B1 NT5E MAN1C1 DEPP1 WDR45 DUSP5 MFAP5 TFF1 CD163 DCN DDIT4 GOLGA8B SMAD3 DST SNHG32 GSTM3 RBPJ P4HTM MAN2A1 CDK19
CD44

Down-regulated or lower (74):
ABCC4 AGT AK1 AQP1 ASCL1 ATP5MC3 BBOX1 CA2 CD34 CD58 CDC20 CDH2 CGRRF1 CHORDC1 COPS7A CRIP2 DHCR7 DLST ENC1 ENO1 FABP7 FADS2 FOLR1 G6PD GABPB1
GALE GALNT3 GTF2A2 GUCY1A1 HMGCS1 HOPX ISOC1 KIF20A LMNB1 LMO4 LPAR6 LRP8 LTF ME1 NIBAN1 NQO1 PBK PDAP1 PEA15 PITX1 PKM PLK1 POP5 PRC1 PXMP2
RAB5C REEP5 RGS4 S100A2 S100A8 S100A9 SCG5 SERPINA1 SFTPA2 SFTPB SLC15A2 SLC16A3 SLC35A3 SLC4A4 SLPI SNRNP25 STK17A TAGLN2 TIMM17A TMX2 TUSC3 UBE2N UBE2S UQCRFS1
